Gene list: BRD-K00317371_-666_SW620_6.0_h_10.0_um
Species: Homo sapiens
Database: Harmonizome dataset LINCS L1000 CMAP Signatures of Differentially Expressed Genes for Small Molecules
Set type: small molecule perturbation
Association: gene-small molecule associations by differential expression of gene following small molecule perturbation
Measurement: gene expression by L1000 assay

Increased expression (48):
1060P11.3, ALDH5A1, ANXA4, ASNS, BTG1, C14orf132, C6orf62, CA2, CAV1, CBS, CBX1, CD14, CD24, CHAC1, CHN1, CIAO3, CLC, CPA3, CSTA, CXCL9, DDIT4, DDX21, DEPTOR, G3BP1, HLA-DQA1,
HMOX1, JCHAIN, KRT14, LUM, MKNK1, MPO, MTSS1, MYBL1, ORC1, PFN2, PRR15L, RSRP1, S100A8, SEMA3C, SLC38A1, SLC38A2, SNX13, SPINK1, TFRC, TRIB1, TRIB3, TRIM2, TSEN2

Decreased expression (37):
ANK2, CARMIL1, CCNI, CCP110, CD36, COLEC12, CXCL14, DACH1, DDX3Y, DLC1, EIF1AY, ETS1, FABP4, FOLR1, GALNT11, GPX3, KAZN, KDM5D, LAMP1, LPL, MAF, MGP, MYL6B, NPY, NUP98,
PDIA3, PECAM1, PGC, PLIN2, RETREG1, RGS5, SAT1, SPINT2, SRP72, SRPX, TBC1D4, VWF
